Organism: Homo sapiens
Source: Enrichr library LINCS L1000 Chem Pert
Set type: genes differentially expressed after treatment with a drug or compound
Resource: https://clue.io/

Up-regulated or higher (100):
- A2M (alpha-2-macroglobulin)
- ACKR3 (atypical chemokine receptor 3)
- ADH1B (alcohol dehydrogenase 1B (class I), beta polypeptide)
- AGT (angiotensinogen)
- APOC2 (apolipoprotein C2)
- AQP1 (aquaporin 1 (Colton blood group))
- ASPN (asporin)
- ATF3 (activating transcription factor 3)
- ATP10B (ATPase phospholipid transporting 10B (putative))
- BHLHE40 (basic helix-loop-helix family member e40)
- CADM1 (cell adhesion molecule 1)
- CAPG (capping actin protein, gelsolin like)
- CBS (cystathionine beta-synthase)
- CCL20 (C-C motif chemokine ligand 20)
- CD55 (CD55 molecule (Cromer blood group))
- CD74 (CD74 molecule)
- CDC50B (cell division cycle 50 P4-ATPase accessory subunit B)
- CKB (creatine kinase B)
- CLCA1 (chloride channel accessory 1)
- CLU (clusterin)
- COL11A1 (collagen type XI alpha 1 chain)
- COL2A1 (collagen type II alpha 1 chain)
- COL9A3 (collagen type IX alpha 3 chain)
- CPE (carboxypeptidase E)
- CTNNAL1 (catenin alpha like 1)
- DAAM2 (dishevelled associated activator of morphogenesis 2)
- DKK3 (dickkopf Wnt signaling pathway inhibitor 3)
- ECM1 (extracellular matrix protein 1)
- EMP1 (epithelial membrane protein 1)
- ENPP2 (ectonucleotide pyrophosphatase/phosphodiesterase 2)
- EPHA3 (EPH receptor A3)
- EXPH5 (exophilin 5)
- FABP1 (fatty acid binding protein 1)
- FBLN1 (fibulin 1)
- FBN2 (fibrillin 2)
- FHL1 (four and a half LIM domains 1)
- FOXF1 (forkhead box F1)
- FST (follistatin)
- GAA (alpha glucosidase)
- GPC3 (glypican 3)
- GPM6A (glycoprotein M6A)
- GSTM3 (glutathione S-transferase mu 3)
- HLA-DPB1 (major histocompatibility complex, class II, DP beta 1)
- HLA-DQA1 (major histocompatibility complex, class II, DQ alpha 1)
- HPGDS (hematopoietic prostaglandin D synthase)
- IFITM1 (interferon induced transmembrane protein 1)
- IFITM2 (interferon induced transmembrane protein 2)
- IFITM3 (interferon induced transmembrane protein 3)
- IGFBP5 (insulin like growth factor binding protein 5)
- IL1B (interleukin 1 beta)
- ITM2A (integral membrane protein 2A)
- KCNMA1 (potassium calcium-activated channel subfamily M alpha 1)
- KDM4B (lysine demethylase 4B)
- LAMP3 (lysosome associated membrane protein 3)
- LGALS4 (galectin 4)
- LRRC15 (leucine rich repeat containing 15)
- MAN2A1 (mannosidase alpha class 2A member 1)
- MAOA (monoamine oxidase A)
- MEIS1 (Meis homeobox 1)
- MN1 (MN1 proto-oncogene, transcriptional regulator)
- MXRA5 (matrix remodeling associated 5)
- NID1 (nidogen 1)
- NR4A2 (nuclear receptor subfamily 4 group A member 2)
- NR4A3 (nuclear receptor subfamily 4 group A member 3)
- PCCB (propionyl-CoA carboxylase subunit beta)
- PCK1 (phosphoenolpyruvate carboxykinase 1)
- PCSK6 (proprotein convertase subtilisin/kexin type 6)
- PDE4DIP (phosphodiesterase 4D interacting protein)
- PDGFC (platelet derived growth factor C)
- PER3 (period circadian regulator 3)
- PHLDA1 (pleckstrin homology like domain family A member 1)
- PHLDA2 (pleckstrin homology like domain family A member 2)
- PLAT (plasminogen activator, tissue type)
- PPP1R3C (protein phosphatase 1 regulatory subunit 3C)
- PRDX2 (peroxiredoxin 2)
- RGS5 (regulator of G protein signaling 5)
- RNF128 (ring finger protein 128)
- SDC2 (syndecan 2)
- SELENOP (selenoprotein P)
- SERPINF1 (serpin family F member 1)
- SLC38A1 (solute carrier family 38 member 1)
- SORT1 (sortilin 1)
- SPARC (secreted protein acidic and cysteine rich)
- SPINK4 (serine peptidase inhibitor Kazal type 4)
- ST18 (ST18 C2H2C-type zinc finger transcription factor)
- STC1 (stanniocalcin 1)
- STXBP2 (syntaxin binding protein 2)
- SULF1 (sulfatase 1)
- SVIL (supervillin)
- TFAP2A (transcription factor AP-2 alpha)
- TGFA (transforming growth factor alpha)
- TIMP3 (TIMP metallopeptidase inhibitor 3)
- TMSB15A (thymosin beta 15A)
- TPSAB1 (tryptase alpha/beta 1)
- TPSB2 (tryptase beta 2)
- TRIM2 (tripartite motif containing 2)
- TSPAN4 (tetraspanin 4)
- TSPAN7 (tetraspanin 7)
- TUBB2B (tubulin beta 2B class IIb)
- WFDC1 (WAP four-disulfide core domain 1)

Down-regulated or lower (85):
ACTN1, AKR1B10, ALDH2, ALDH3A1, AMD1, ANXA3, ARPC5L, ASPM, ATP1B1, CA12, CALML5, CDC20, CDC25B, CLTA, CRK, CSE1L, CSGALNACT1, CXCL1, CXCL5, DCK, DDX10, DDX3X, DKK1, DLGAP5, ESF1,
GABRP, GSPT2, H2AX, HMGCS1, HMOX1, HOXC6, HSP90AA1, ID1, ID2, JMJD6, KIF14, KRT7, LTF, LY6D, MAGEA3, MARCKS, MELK, MMP7, MRPS12, MYBPC1, NEFL, NFIB, NOP56, NR2F2, NRG1,
NUP62, PCNA, PDLIM5, PIP4K2B, PRC1, PTX3, RAE1, RARRES1, RBM34, RGS4, S100A12, S100P, SCGB1D2, SCGB2A1, SCGB2A2, SERPINB5, SLPI, SPTBN1, SRGN, STOML2, SUV39H1, TARP, TCN1, TFF1, TIMM9,
TOP2A, TPD52L1, TUBA4A, TXLNA, TYMS, UBE2S, USP22, VCAN, VCP, WASHC4

Gene set: LJP008 A549 24H-CGP-60474-1.11
